CPC006 EFO27 6H-narciclasine-10.0
Homo sapiens, Enrichr library LINCS L1000 Chem Pert

Set type: genes differentially expressed after treatment with a drug or compound
Resource: https://clue.io/

Up-regulated or higher (145):
ACKR4, AQP1, DYRK2, SYK, C1orf116, GPR22, C6orf62, RAD50, AMDHD2, FGA, ITPR1, CYP3A7, CARMIL1, ZNF768, HNF4G, INKA2, ATXN10, HEMK1, ABCF2, EMC7, CENPS, BAG4, BAP1, TAF1A, HOXA1,
NPHP4, ITM2B, EI24, ARHGAP28, ANKRA2, BAHCC1, AGK, CCR9, CHD8, AP2S1, NALF1, CILP, UTP14A, CD4, ASPA, CRBN, ANKRD10, ARSD, SPR, BAMBI, CCL5, H2BC4, RTN3, PKP3, UGCG,
UBE2C, NOX4, CLDN7, IFNGR1, DUSP7, ATF1, RASA1, CCL18, CDK13, EPB41L2, CLN8, TBC1D1, EDEM3, CYTH1, ATPAF2, UBQLN2, C11orf71, GGA2, ARID5B, DECR1, CCKAR, NUP188, NPAS2, DRD1, KCNK1,
ABCA5, HDAC6, MTERF3, FAM149B1, PSIP1, AKR1A1, ATP2B1, AURKA, ABCA6, P4HTM, TMCO1, CALU, TAF6, CSTF2T, CACNG4, ATP11A, MPC2, DLEC1, SLC35A1, CA4, XBP1, COPS8, LHCGR, ACTL8, P4HA2,
NPM1, HSPB1, WFDC8, CCDC59, ATP1A1, TSKU, NABP1, ART1, KIF5C, LOXL3, CREB1, QKI, WASHC3, ADM, SPACA9, APOOL, GNAT1, BTD, FRY, ALDH7A1, LAP3, NOX1, EHMT1, HNRNPH3, CFH,
PHKB, ADSL, IFNA2, ADRA2B, PRKAG2, DENR, SZRD1, POLR1C, NFIB, DKK3, ANGPTL2, CAPN10, ALDOC, ODR4, ADGRL4, ACO2, CCND2, F7, PRCP, PNP

Down-regulated or lower (70):
ACAA1, ACOT7, ACSL5, ADH5, AKR1C1, APRT, ASS1, ATP8B2, ATP9B, ATRN, BABAM2, BLOC1S1, C5, CASP3, CBLB, CD55, CENPC, CHKA, CNTNAP1, COL8A1, COPB2, CORO1A, CRISP3, CRK, CRY2,
CRYBB1, CRYZ, CTNNA1, CUL3, DBR1, DHRS2, DICER1, DNAH3, DNAJC12, DNPH1, DOCK6, EED, EGFR, EML3, FBXL6, FH, FN1, FUBP1, FYN, GDI2, H2BC8, HFE, HSPH1, IL13RA1, NOSIP,
PAK6, PFKL, PRB1, PSMC6, RAB3GAP1, RPL39L, RRP8, SHLD2, SINHCAF, SMARCA4, SPINK2, SUGCT, TALDO1, TOX4, VCAN, VIPAS39, ZNF586, ZSCAN5A, ZSWIM1, ZWINT
